# Differentially Expressed Genes In Cerebellum Of 10 Mon HD Q140 Mice Vs Q20 GSE78270

Organism: Mus musculus
Source: Enrichr library HDSigDB Mouse 2021
Set type: gene signatures collected for Huntington's disease research
Resource: https://www.hdinhd.org/

Genes (1145):
Itpk1, Tmeff1, Tcaf1, Il33, Zbtb25, Jcad, Fut10, Inf2, Ttc28, Srrm1, Ints6, Cdh8, Pde3b, Timp4, Grip2, Tns3, Tagln2, Rassf8, Marcks, Septin7, Dtymk, Plin3, Osbpl9, Cacna2d1, Dock7,
Ago1, Daam2, Slitrk3, Igsf10, Nr1h3, Thoc2l, Xkr6, Cspg5, Adgrl4, Twsg1, Fat1, Efhc1, Tmem266, Cdk2ap1rt, Ina, Zfhx4, Cdh15, Sipa1l2, Phlda3, Abca5, Agpat1, Ciz1, Cpm, Fuz, Cip2a,
Rmi2, Lgr4, Hsd3b7, Nsg2, Pcdh10, Pecam1, Frmd8, Pafah1b3, Fbxo2, Hpcal4, Parn, Pard6g, Stk11, Cdc14b, Cacna1d, Olfm1, Eya2, Ldlr, Ngfr, Cadm2, Pkd2l1, Dhrs11, Arhgef10, Tspan18, Eya4,
Ly6g6e, Sparc, Ramp3, Neurl4, Nxn, Spag1, Rasgef1a, Ankrd6, Uqcc2, Aacs, Epm2a, Trmt2a, Rflnb, Bclaf1, Xrn1, Col25a1, Bbx, Cd38, Ptprs, Slc6a9, Kcna3, Mall, Pald1, Calb2, Kcnab1,
Agps, Maz, Dck, Dgat2, Pls1, Add1, Glis2, Chn2, Btbd8, Cdc42se1, Cgn, Mbd6, Chm, Adamts10, Klhl24, Pdzrn4, Ccp110, Slc16a14, Tmem131l, Rnaseh2b, Peli2, Cntfr, Dad1, Fbxl17, Otx2,
Trim24, Git1, E4f1, Padi2, Synpr, Thsd4, Nrn1, St3gal5, Gpt, Plekhm2, Faap20, Hipk4, Mfge8, Ttll3, Sdc2, Sfxn1, Apeh, Col17a1, Pfpl, Prune2, Myef2l, Chrna7, Trip4, Cnot12, Pgm2l1,
Tox3, S100pbp, Tmem258, Cdkn1a, Naa60, Cdkl1, Relch, Slc25a34, Yipf3, Ramp2, Mobp, Gna12, Tet2, Sema5a, Grb7, Spata31f3, Flad1, Gemin7, Klhl12, Dock5, Gtpbp2, Csmd3, Gprin1, Ccdc141, Rexo4,
Hdac10, Guf1, Syt12, Adcyap1r1, Bahcc1, Atp10a, Tinagl1, Stmn1, Paqr6, Thap7, Fam110d, Capza2, Apoe, Cdc42ep1, Htt, Chpt1, Als2cl, Ate1, Hr, Srsf9, Tenm2, Armc8, Gpr162, Parp12, Fam174c,
Pnpla7, Pdlim7, Cfap74, Gjc3, Pms1, Kat6b, Ccnjl, Rtkn, Ehd2, Lman2l, B4galnt1, Itgav, Ndrg2, Cybb, Stam, Hook1, Lrp1b, Galntl6, Asxl2, Fam117b, Adap1, Klhl2, Ppfia2, Foxj3, Gpm6a,
Pitpnm2, Kcnq5, Prkab2, Uqcr11, Atp6v1a, Tmem132a, Muc15, Nexmif, Afap1, Tnc, Iws1, Pole, Tmem52, Lamtor2, Rasl11b, Dnah1, Map9, Zscan18, Erlec1, Cdkl2, Stmn2, Rab33a, Pla2g4e, Tle4, Neat1,
Gprasp2, Tunar, Galnt11, Etnppl, Tmem234, Coxfa4l2, Strc, Nfatc2, Mms22l, Aff1, Tmx4, Dynll1, Agt, Grm4, Tnfsf13, Ppp2r5b, Clmp, Spopl, Lin7c, Zic5, Ogdhl, Galnt9, Tars2, Ankrd44, Tgfbr3,
Maml3, Slc44a5, Smtn, Pde8a, Ap1m1, Msantd1, Snap25, Ano3, Oxtr, Appl2, Ccdc3, Prr5, Taldo1, Plekha1, Itgb5, Edem2, Rundc3b, Spice1, Erich3, Rapgef1, Robo1, Fam20a, Nup160, Kidins220, Ube3a,
Abcc4, Lcp1, Sox4, Phlpp1, Cd34, Sez6l2, Slc20a2, Ube2ql1, Usp25, Aqp6, Ecm1, Nsf, Tomm7, Dnah10, Trim62, Tapt1, Pigq, Mrps25, Epb41l4b, Cntrl, Wdr19, Stk32a, Large2, Cask, Ccdc28b,
Pde1b, Pcbp4, Rmnd1, Nectin1, Pdpn, Npy, Cst3, Pcdhb19, Pglyrp1, Rasa4, Hspa13, Brca2, Plch2, Crhr1, Synj2, Avl9, Nkain4, Ccdc63, Mettl17, Ap1s1, Inpp4b, Nmnat2, Cidea, Nol4, Nrep,
Slc48a1, Mpped2, Rims2, Syt4, Lrrtm2, Cabp2, Sec14l5, Kif13b, Arhgap18, Josd2, Map7, Hs6st2, Igfbp4, Ski, Dis3l, Exoc2, Phka1, Sox10, Banp, Lamb3, Cecr2, Susd5, Fam135a, Cert1, Isoc1,
Plod3, Gtf2ird1, Myl9, Ids, Blm, Smoc2, Klhdc10, Rbm26, Gprin3, Klhl17, Vwa1, Fancm, Fndc3a, Syndig1l, Wdr43, Pip4k2a, Sfrp4, Phldb2, Nbl1, Lgi4, Trpm7, Slitrk2, Mcm9, Myrf, Plxna2,
Vipr2, Helb, Nlrc3, Mettl23, Rab36, Nectin3, Dcaf7, Plcxd2, Lcorl, Plekhg4, Col12a1, Wnt2b, Map3k7, Tepsin, Stub1, Slc39a6, Erap1, Celf2, Lsamp, Fig4, Jazf1, Psmc4, Tmem109, Polr3e, Adgrb3,
Adgre5, Diras1, Ndufa7, Slc2a9, Tex2, Slc2a1, Chrnb4, Il20rb, Nup210, Il1rapl1, Cbln1, Armcx1, Fam193b, Cep70, Tubgcp6, Polb, Triobp, Pcdh15, Cyb5r2, Sipa1, Gdap1, Pmp22, Lrrc1, Pik3c2b, Gpalpp1,
Epha2, Hook2, Fbxw5, Mbd5, Aatk, Gjb6, Sfxn5, Cd81, Serping1, Dclk2, Prr18, Nol4l, Entr1, Rbm17, Ubqln4, Aox1, Senp7, Cetn3, Tspan9, Erc2, Gabrg2, Spon1, Fam163b, Gpr137, Zfpm2,
Camkk2, Hspa12b, Zic3, Mdga1, Pstpip2, Col19a1, Prrg3, Man2a1, Ankrd50, Rras2, Coro2a, Xk, Mterf4, Dync1i1, Dmp1, Gal3st1, Sema3e, Frem1, Zfx, Plvap, Plekhg1, Fstl5, Insc, Abi3, Sorcs1,
Htra1, Cdhr3, Igsf11, Slitrk4, Alkbh6, Lrig2, Cntln, Trim59, S1pr1, Ptprn2, Epn2, Alad, Peli1, Fgd5, Mthfd2, Scnm1, Stard10, Gatm, Rassf2, Sord, Mb21d2, Fmr1, Pfkfb2, Lypla2, Pik3cd,
Prrt1, Ttyh1, Wdr6, Cdc42ep2, Aco1, Dvl1, Lin7a, Rnf38, Uggt2, St8sia5, Gpr155, Trhde, Cgnl1, Epc2, Radil, Gamt, Ajm1, Thy1, Adamts20, Prom1, B3gat2, Cog1, Kcnb2, Slc6a15, Parva,
Amigo3, Preb, Inpp5j, Parp11, Sh3gl1, Fsd1, Mbp, Atad5, Uvssa, Spast, Copg2, Spata18, Cd46, Pet100, Fgfr2, Unc13c, Rfng, Ccm2l, Bcat1, Cul4b, Mrpl38, Nostrin, Gpr22, Ppig, Slc4a7,
Mbtps2, Nat9, Iqcc, Itgb7, Vwa7, Tent4b, Tbc1d15, Polr2a, Fxyd6, Klc2, Exoc1, Rnd3, Tmem141, Adgrb2, Castor1, D2hgdh, Itpr2, Neurod1, Nde1, Kcnj9, Mus81, Arhgef40, Sik3, Kcnq2, Igsf21,
Fth1, Rhof, Ddx46, Carns1, Nmral1, Irf3, Tbc1d16, Pgm5, Fnip1, Iqsec2, Zmym2, Fam13a, Ern1, Ptprc, Dgcr8, Fgf11, Rbfox3, Lpcat1, Clstn2, Capns1, Ccdc112, Pappa, Nphp4, Phtf1, Alg6,
Diaph2, Brpf3, Dock2, Gria2, Ablim3, Nova2, Cdyl, Rc3h1, Fer1l5, Tpd52l2, Smc3, Rasgrp3, Kcng4, Lhfpl2, Top2b, Pde3a, Prss53, Selenon, Trmt9b, Rnf123, Ark2c, Cd93, Dhx16, Kctd13, Zfp92,
Atp1b3, Tspan2, Atp1b2, Adipor2, Eml6, Tcf4, Skil, Rbm3, Emc10, Satb1, Tro, Plpp5, Bmp5, Pllp, Ttc14, Rnf19b, Plxdc2, Syde1, Ncln, Endod1, Ddx41, Nfib, Angpt1, Rel, Dpp9,
Rapgef3, Ppp4r2, Card10, Arsg, Slc7a8, P3h3, Tmem144, Tubb4a, Lrrc4c, Khnyn, Limk2, Gprc5b, Cntn1, Tpbg, Rasal1, Map3k9, Prodh, Mcf2l, Rassf5, Smox, Agl, Foxn2, Proser2, Rgl3, Nos3,
Dao, Mertk, Tnfaip6, Pacs2, Ankrd13b, Spacdr, Nbeal2, Scai, Lims2, Slain1, Abcc12, Adamts6, Nucb2, Nr6a1, Hsd17b7, Kctd3, Abcb10, Echdc2, Septin8, Abca1, Magi2, Ltbp3, Flrt3, Pura, Smurf1,
Ogfrl1, Nme1, St3gal1, Zmpste24, Pax6, Rin3, Nrip1, Phactr1, Mt3, Abcc8, Gja1, Gipc1, Rarg, Gpr158, Gpc2, Gprasp1, Plk2, Scrib, Tppp, Mfsd2a, Porcn, Gng5, Stx16, Slc25a25, Tnfrsf19,
Prkaa2, Eva1a, Dlg1, Nucleolin, Fxyd1, Tnik, Sema7a, Scn2b, Tmem170b, Plod2, Cnp, Slc25a29, Kcnc1, Cul4a, Fgfr1, Rpl28, Mgat4a, Atf6b, Bin1, Map3k2, Cnmd, Pex5l, Iqgap2, Fdxr, Rorc,
Gcnt1, Dpp10, Vsnl1, Nhlh2, Ptpru, Homez, Scrn1, Ablim1, Atrx, Grk3, Ypel1, Lrtm2, Dio2, Mslnl, Atf7ip, Cables1, Mrpl53, Ncam2, Dbndd2, Ahi1, Cacna2d4, Gabrd, Anxa3, Nucks1, Tigd2,
Bcs1l, Adam11, Edf1, Sema3a, Hhip, Paqr7, Nubp1, Wscd2, Bcorl1, Lpl, Gas1, Cldn11, Ppp1r35, Cul5, Ampd2, St18, Dtx4, Pop5, Cflar, Slk, Cyp27a1, Chd4, Esam, Fnbp1, Ercc1,
Plk5, Dalrd3, Elovl1, Ebf1, Tgm2, Ywhab, Neb, Gjb1, Erbb4, Chic1, A4galt, Ubash3b, Heca, Chkb, Mybpc3, Mbtd1, Arsb, Map3k20, Kctd8, Suco, Rap1gap2, Pvalb, Hsd17b12, Psme1, Cpeb2,
Cwf19l2, Mapt, Vps50, Mvp, Abcd2, Plekho1, Ypel3, Golga7b, Rnf217, Kcnn2, Desi1, Purg, Fchsd2, Bcl2, Itga4, Syt1, Trim33, Hapln4, Plp1, Ppp6r1, Cd2ap, Magee1, Akap12, Csrp1, Ssna1,
Alcam, Smim3, Mdk, Map4k2, Tmbim1, Tlcd3a, Map7d1, Rpl27a, Fgf14, Airn, Csnk1g3, Pbrm1, Armcx2, Clcn3, Mmp17, Utrn, Cryab, Gpr176, Usp54, Mapre1, Ctdspl2, Fat4, Usp11, Nab2, Ulk2,
Itgb8, Tpra1, Camk1, Plaa, Chd3, Fhod3, Capn5, Elovl2, Phf3, Ptbp3, Tfdp2, Zgpat, Cc2d2a, Itgax, Rhog, Utp15, Slc35f4, Ppp1r14c, Hsf1, Cers6, Rps6kb1, Zbtb16, E2f3, Hapln2, Pank3,
St6gal1, Ss18l1, Ncald, Tbcel, Hif1a, Fez1, Stk3, Myt1, Myh14, Smoc1, Pla2g7, Grik2, Crmp1, Plekhb1, Pcdh11x, Eif2ak4, Tnfrsf11b, Dcaf12l1, Cadps2, Cdyl2, Rnf103, Mal, Mctp1, Rita1, Wbp1,
Tmem86b, Lss, Ptpn3, Ccdc92, Zbtb40, Ntsr2, Psd, Tnfsf12, Dock3, Sp3, Epha8, Notch4, Aifm3, Il1rap, Ano5, Sun1, Dock11, Dhx36, Sfswap, Unc13d, Slco3a1, Kcnd3, Glul, Syn2, Csrnp3,
Nagpa, Klk6, Rsf1, Gpr85, Adat1, Ak7, Sac3d1, Rnmt, Muc6, Slc16a11, Samd1, Jaml, Fbf1, Dsel, Nlgn1, Stap2, Dennd4b, Gpx1, Slc12a8, Inka2, Arl3, Mthfsd, Rin2, Plekhj1, Cfdp1,
Mxra7, Litaf, Cntnap2, Me3, Dach2, Rgs17, Prr15, Dimt1, Tyms, Hspe1-rs1, Dennd1a, Pnma3, Arid4b, Kcnk13, Dnhd1, Carf, Map3k12, Gng4, Myt1l, Rgl2, Tubb3, Tprkb, Hes6, Senp3, Kdm5a,
Nav3, Pdlim2, Ppdpf, Rtl9, Cyb5b, Tceal8, Tmem132e, Nalcn, Fxr2, Chgb, Plppr4, Rims3, Plxnd1, Slc39a3, Rgs5, Mpp3, Snca, Prex2, Syncrip, Tdrd6, Slc13a5, Esf1, Necab1, Gng2, Reep3,
Zgrf1, Cnih1, Disp2, Rabgap1l, Armcx4, Nrxn1, Rrbp1, Zfat, Fem1a, Unc13a, Rad21, Xpo1, Usp6nl, Igfbp5, Asphd1, Tppp3, Cipc, Napb, Dync2i2, Erbb3, Baz1b, Jph4, Osmr, Adamts18, Slc2a8,
Ankrd34a, Fa2h, Col6a6, Ubxn7, Zc3h13, Fbxo10, Qdpr, Rgs9, Ptpn22, Il17rd, Purb, Arpc4, Aspa, Gpr17, Cyb561d2, Serinc1, Vma21, Clic5, Timp2, Adgrl1, Sobp, Baz2b, Wdr33, Slc9a9, Ica1l,
Pcp2, Caskin2, Adam15, Glmn, Pnpla8, Frs3, Eef1akmt1, Sertad2, Gca, Atp2b1, Nkd1, Snrk, Ppl, Ndrg1, Usp28, Tyro3, Lrrtm3, Oxr1, Cmtm5, Nyap2, Cox8a, Phyhd1, Brinp3, Fam184b, Coro7,
Prkcz, Clec7a, Fxyd3, Sh3glb1, Micall1, Wdr90, Ermn, Bmp1, Mmp16, Spata13, Selenop, Rps6ka5, Mab21l2, Zfta, Sdc4, Phf14, Ubr3, Tmem63a, Podxl, Znrf2

Study: GSE78270
